pentoxyverine-2623
Homo sapiens, Harmonizome dataset CMAP Signatures of Differentially Expressed Genes for Small Molecules

Set type: small molecule perturbation
Association: gene-small molecule associations by differential expression of gene following small molecule perturbation
Measurement: gene expression by microarray

Increased expression (98):
ADAM23 AMPH AP5Z1 ARPIN BIN1 CA4 CARD14 CCR1 CD2 CD28 CDC42EP1 CLBA1 CLSTN2 CNPPD1 COL1A2 CRIP1 CSF1 CTIF CTSZ DOK2 ELAVL4 ELF5 FADS2 FCAR FLJ21369
FSHB FZR1 GABRG2 GAS7 GBP1 GLS GPR153 GPR50 GSDME H3C11 HLA-DOA HSD17B14 IGFBP5 IL1A ITPKA KCNMB1 KCTD12 KDM4C LAMA4 LAT2 LGALS4 LILRA1 LLPH LRCH4 MAP4K1
MARK4 MASP2 MCC MED16 MFAP3L MTHFR MUC5AC MYH14 MYO1B NMT1 NOX1 NR0B2 NR2F1 NRG2 PAX2 PDAP1 PDE4DIP PDE6B PLA2G2A PPFIBP2 PRRG4 PSD4 PTK7 RAB3GAP2 RABEP2
RALGPS2 RANBP10 RASGRP2 RPLP2 SLC25A37 SLC3A1 SLC67A1-AS SLC7A1 SNAPC5 SNTA1 SORBS3 SPOCK2 SYNE1 TCF3 TGM2 TMC6 TRAF3IP3 TRMT9B TTLL3 VNN2 WNT1 ZC3H13 ZNF778

Decreased expression (99):
ABLIM3, ACSF2, ADGRE5, AFF4, AKTIP, ATAD3A, ATP7B, B3GNT2, BCOR, C22orf46P, C5AR2, CCDC25, CD79B, CEP97, CHKB, CLCF1, CLCN2, CLCN5, CNGB3, CRELD1, DOCK1, EFNA3, ENTPD7, ERMAP, ERN2,
ETAA1, FBXL15, FBXO46, FCHSD2, FKBP14, FLRT3, GEMIN8, H2AC18, HERC6, HOXC10, INO80D, KDM5C, KYAT1, LHX1, LIG4, LIN7A, LOC390998, LY6D, LYPD1, MAGEF1, MAMLD1, MINDY3, MORC3, MYLIP, NEIL3,
NKX3-2, NLK, NME6, NPM3, OR7E47P, PDZRN3, PHEX, PIGH, PMCH, PODXL2, POTEKP, PTDSS2, PTTG3P, REEP4, RETSAT, RNF121, RNF38, S100A4, SCN1B, SERPINA5, SGK1, SLC12A9, SLC20A2, SLC25A40, SLC26A6,
SLC35C1, SLC36A1, SLC46A3, SLC4A8, SPINK4, SPINK5, STBD1, THBS3, TMPRSS3, TNKS2, TRMU, TTLL1, UBQLN4, WDR4, XYLT2, ZCWPW1, ZDHHC14, ZNF141, ZNF23, ZNF329, ZNF34, ZNF552, ZNF571, ZNF75D
